# GSE205540 2 V 3 PHLORIDZIN MOUSE

Organism: Mus musculus
Source: Enrichr library RummaGEO DrugPerturbations 2025
Set type: genes differentially expressed after treatment with a drug or compound
Resource: https://rummageo.com/

Up-regulated or higher (349):
Ahnak, Foxp1, Pmch, Hsd17b6, Bmp2k, Sh3gl3, Ebf1, Zfp462, Eps8, Kdsr, Gpx7, Stard9, Tnfaip8, Lpl, Bicc1, Ccr2, Snrnp25, Pamr1, Alcam, Steap2, Cenpw, Ttc28, Ccdc88a, Pik3cb, Polq,
Nlrc4, Mastl, Col3a1, Mms22l, Kif18a, Vgll3, St6galnac3, Igsf8, Steap1, Mpp2, Vav1, Plagl2, Fancb, Havcr2, Usp43, Chst11, Rbp1, Krt19, Pfkp, Usp28, Olfm3, Kif11, Gnb3, Otulinl, Esco2,
Dcx, Plod2, Susd2, Ttk, Satb1, Nek2, Sdk1, Lrrn4cl, Pou6f1, Pbx1, Hpca, Plekho2, Cdk1, Rap2b, Csrp1, Jpt1, Sorl1, Depdc1b, Mbd4, Col6a2, Tug1, Ophn1, Ccdc120, Arhgap30, Tmem132a,
Cntn6, Kif6, Col5a2, Ankrd44, Rftn1, Insyn2b, Exoc1, Klk9, Mdfic, Arap2, Ddit4l, Arhgap6, Ttc9c, Upk1b, Obsl1, Col6a6, Rab31, Gas2l3, Tmem65, Thap12, Slc7a11, Plcd1, Slc43a2, Dgkb, Gpsm1,
Smc2, Serpinh1, Spc25, Epb41l2, Tmem164, Galc, Setd7, Pik3cd, Thbs2, Epdr1, Pdk4, Pkm, Plxna4, Slc7a1, Wdfy4, Trim35, Robo2, Tspan32, Syk, Abcd2, Mcm5, Spdl1, Susd3, Plek, Parp8,
Ncaph, Amer1, Olr1, Atp1b1, Trps1, Ap1s2, Begain, Nusap1, Apobec1, Map3k1, Zfp516, Zfat, Sesn3, Palb2, Nckap1l, Evc, Scube1, H1f10, Tedc1, Nsl1, Art4, Col6a1, Cdkn2c, Pde1b, Fhl2,
Dhfr, Tgfb2, Ctbp2, Arhgef2, Selenon, Scn2a, Abcc5, Atp8b4, Cdca5, Tmem86a, Frmd6, Armc3, Ciita, Rad51, Creb5, Ckb, Sgo1, Setbp1, Plagl1, Sirpa, Col6a3, Ctsb, Col1a1, Dip2b, Akna,
Grk3, Neurl1b, Itpripl2, Adam12, Csf2rb, Il18r1, Evi2a, Tex10, Arhgef17, Vim, Mark1, Shisa4, Reln, Myo1g, Ppm1h, Prc1, Dock2, Ccnd1, C1qtnf6, Cdc7, Ect2, Nck2, Cx3cr1, Bora, Rsf1,
Atp8b2, Ccdc88b, Fancd2, Lama2, Nhs, Pbk, Igsf10, Fmo4, H3c13, Cip2a, Sgce, Bend4, Spred1, Prss57, Fbn1, Coro2a, Rhoc, Gpr153, Fam72a, Elmo1, Cd300a, Mindy2, Grep1, Rrm1, Itga4,
Peg10, Cep192, Tead1, Far1, Runx1, Hdgfl3, Nid2, Rbm44, Clmp, Cx3cl1, Ikzf1, Slc25a4, Kntc1, Spag5, Col16a1, Acot9, Upk1a, Fzd1, Evc2, Dnajb13, Kirrel1, Sestd1, Gls, Sh3pxd2b, Lacc1,
Mvb12b, Arhgap44, Mcm6, Pkn3, Amelx, Mis18bp1, Cacna1i, Slc16a7, Pygb, Frrs1, Mbp, Ankrd35, Postn, Chrna4, Trim59, Adcy2, Top2a, Dact3, Map1a, Adamts9, Ercc6l, Ptpn14, Kif20b, Pdzd2, Tbx20,
Knl1, Dock7, Itgax, Slc9a4, Tut4, Ncapg, Sntg1, Cfap52, Kif14, Gmip, Dclk1, Lgals7, Pde3a, Bcl2l10, Atp2a3, Unc5b, Notch3, Clnk, Pik3cg, Prr15, Abcc1, Rtn4, Cracr2a, Rap1gap2, Cyrib,
Barx1, Neil3, Asah1, Eeig2, Aurka, Dock10, Atp8a1, Cenpl, Ezh2, Mapkapk3, Dbf4, Fndc5, Dgkz, Stil, Pstpip1, Pole, Map4k4, Cbl, Scn10a, Gtse1, Tenm4, Slamf6, Smc4, Npdc1, Cdca2,
Gpr137b, Itga8, Runx2, Iqgap3, Clcf1, Sgk3, Itgav, Nbdy, Ipcef1, Rab7b, Dhrs9, Aldh1b1, Atp6v0d2, Mybl1, Slc25a36, Ncapg2, Shc2, Pard3, Arsi, Aurkb, Zdhhc2, Abr, Sox4, Lamc1

Down-regulated or lower (242):
Adgrf1, Acot8, Itga2b, Atg7, Plpp3, Zfand2b, Siva1, Adcy9, Wdr46, Smim14, Sec23b, Tmem248, Zfyve19, Pyroxd1, Spcs2, Fitm1, Mtmr12, Gbf1, Dgcr2, Elp3, Selenok, Hyal2, Tbcb, Pmepa1, Cipc,
Irf3, Selenos, Naa80, Fcsk, Pafah2, Sbf1, Gosr1, Arf3, Mycn, Nub1, Cebpa, Coil, Rpusd3, Slc35b1, Slc24a1, Ahsa1, Slc25a29, Itpa, Pnkp, Flad1, Pdia4, H2ac19, Slc39a7, Rexo2, Tmed7,
Lman2, Bid, Sf3b2, Slc35b4, Czib, Rab2a, Map2k3, Nom1, Tmed9, Klhl2, Trmt2a, Csnk1g2, Aars2, Cfap298, Znrd2, Psmc1, Ttc33, Chrd, Mapk1ip1l, Nus1, Eif3d, Ufd1, Elmo3, Atpaf1, Tyw2,
Nup50, Xpa, Syde2, Smpd2, Klf15, Xrcc5, Nrbp2, Arf4, Lrrc28, Tmem19, Cant1, Tbl3, Fndc3b, Ring1, Golgb1, Mogs, Usp5, Polr1b, Hyou1, Ubfd1, Tenm3, Rab11fip3, Snx19, Atf6b, Sec24d,
Ankrd33b, Igflr1, Preb, Rgp1, Oat, Srm, Susd4, Avpr1a, Glul, Akip1, Snap47, Akt2, Rogdi, Morf4l2, Fgf1, Dpys, C2cd2l, Otulin, Dnpep, Mrps26, Pxk, Copa, Cct7, Prkcz, Qsox2,
Dnaja3, Tbc1d9b, Copg1, Atg5, Lman1, Bmp1, Ecd, Rbm42, Spring1, Hspa13, Aarsd1, Cyp2e1, Slc30a5, S100a16, Zdhhc18, Ubxn4, Lims2, Xylt2, Cenpb, Gosr2, Slc35e1, Ykt6, Fam219b, Zcchc24, Ces4a,
Def8, Slc33a2, Arfgap1, Nelfe, Aggf1, Sdr42e1, Rnf123, Npr2, Stard10, Gdi1, Hpn, Trim32, Gars1, Sys1, Cad, Angptl4, Mrps18b, Fem1a, Hnrnpd, Snd1, Polr3d, Srp68, Zfp593, Stat6, Yipf2,
Ap1b1, Gopc, Tbrg1, Nt5dc1, Slc1a2, Bop1, Aatk, Ogfr, Abcf2, Ablim2, Trpc4ap, Mrps34, Wipi2, Sec31a, Irf2bpl, Hopx, Irx1, Spout1, Flywch1, Mfsd2a, Polr2i, R3hcc1, Ddx1, Cpox, Fndc4,
Upf1, Rbbp9, Angptl6, Ints7, Slc22a3, Noa1, Yrdc, Mocs1, Ido2, Nbr1, Fbxl15, Lrrc59, Cyp7b1, Ublcp1, Hspa5, Slc17a9, Aspg, Sympk, Katnal1, Nek9, Dcun1d4, Cog8, Sec22b, Alg12, Rab4b,
Psmg3, Skic2, Nxpe2, Trabd, Abcf3, Pmm1, Yars2, Mybbp1a, Lhpp, Myo6, Mettl8, Edem1, Letm1, Rundc1, Gfra1, Plbd1, Slc16a13

Study: GSE205540
